Organism: Homo sapiens
Source: Harmonizome dataset CMAP Signatures of Differentially Expressed Genes for Small Molecules
Set type: small molecule perturbation
Association: gene-small molecule associations by differential expression of gene following small molecule perturbation
Measurement: gene expression by microarray

Increased expression (99):
- ABI2 (abl interactor 2)
- AFG2B (AAA ATPase AFG2B)
- AIRE (autoimmune regulator)
- ALOX5 (arachidonate 5-lipoxygenase)
- ANKH (ANKH inorganic pyrophosphate transport regulator)
- AP1S2 (adaptor related protein complex 1 subunit sigma 2)
- ARL4D (ARF like GTPase 4D)
- ARTN (artemin)
- ATM (ATM serine/threonine kinase)
- BCL2L10 (BCL2 like 10)
- BCORL1 (BCL6 corepressor like 1)
- C9orf40 (chromosome 9 open reading frame 40)
- CACNB1 (calcium voltage-gated channel auxiliary subunit beta 1)
- CAMK2B (calcium/calmodulin dependent protein kinase II beta)
- CASP1 (caspase 1)
- CASP8 (caspase 8)
- CBFA2T2 (CBFA2/RUNX1 partner transcriptional co-repressor 2)
- CCDC134 (coiled-coil domain containing 134)
- CD8A (CD8 subunit alpha)
- CDK14 (cyclin dependent kinase 14)
- CDKAL1 (CDKAL1 threonylcarbamoyladenosine tRNA methylthiotransferase)
- CFLAR (CASP8 and FADD like apoptosis regulator)
- CNOT9 (CCR4-NOT transcription complex subunit 9)
- COL17A1 (collagen type XVII alpha 1 chain)
- CSF1 (colony stimulating factor 1)
- CTNS (cystinosin, lysosomal cystine transporter)
- DCN (decorin)
- DFFB (DNA fragmentation factor subunit beta)
- DIS3 (DIS3 exosome endoribonuclease and 3'-5' exoribonuclease)
- DLGAP4 (DLG associated protein 4)
- DMXL2 (Dmx like 2)
- DNMT3A (DNA methyltransferase 3 alpha)
- DUSP9 (dual specificity phosphatase 9)
- ERP44 (endoplasmic reticulum protein 44)
- FBXW4P1 (F-box and WD repeat domain containing 4 pseudogene 1)
- FEZ1 (fasciculation and elongation protein zeta 1)
- FOXG1 (forkhead box G1)
- FSHB (follicle stimulating hormone subunit beta)
- GCKR (glucokinase regulator)
- GFOD2 (Gfo/Idh/MocA-like oxidoreductase domain containing 2)
- GJC2 (gap junction protein gamma 2)
- GNL3L (G protein nucleolar 3 like)
- GPC1 (glypican 1)
- H1-3 (H1.3 linker histone, cluster member)
- H4C3 (H4 clustered histone 3)
- HERC6 (HECT and RLD domain containing E3 ubiquitin protein ligase family member 6)
- HFE (homeostatic iron regulator)
- HIPK2 (homeodomain interacting protein kinase 2)
- HLF (HLF transcription factor, PAR bZIP family member)
- HP1BP3 (heterochromatin protein 1 binding protein 3)
- HROB (homologous recombination factor with OB-fold)
- IL22 (interleukin 22)
- IL6ST (interleukin 6 cytokine family signal transducer)
- ITGAM (integrin subunit alpha M)
- KCNK12 (potassium two pore domain channel subfamily K member 12)
- KDM5A (lysine demethylase 5A)
- KIAA0319L (KIAA0319 like)
- KRT16 (keratin 16)
- LPCAT3 (lysophosphatidylcholine acyltransferase 3)
- MAFF (MAF bZIP transcription factor F)
- MAX (MYC associated transcriptional regulator X)
- MFGE8 (milk fat globule EGF and factor V/VIII domain containing)
- MMP11 (matrix metallopeptidase 11)
- N4BP3 (NEDD4 binding protein 3)
- NF2 (NF2, moesin-ezrin-radixin like (MERLIN) tumor suppressor)
- NUP188 (nucleoporin 188)
- OSMR (oncostatin M receptor)
- PCSK6 (proprotein convertase subtilisin/kexin type 6)
- PHF1 (PHD finger protein 1)
- PHLDA1 (pleckstrin homology like domain family A member 1)
- POLL (DNA polymerase lambda)
- PPP2R5B (protein phosphatase 2 regulatory subunit B'beta)
- PRDM10 (PR/SET domain 10)
- PRKACA (protein kinase cAMP-activated catalytic subunit alpha)
- RASA3 (RAS p21 protein activator 3)
- RBL2 (RB transcriptional corepressor like 2)
- RFPL3 (ret finger protein like 3)
- RHOH (ras homolog family member H)
- RIMS2 (regulating synaptic membrane exocytosis 2)
- RIMS3 (regulating synaptic membrane exocytosis 3)
- RNFT1 (ring finger protein, transmembrane 1)
- RPAIN (RPA interacting protein)
- RSU1 (Ras suppressor protein 1)
- RUNX1 (RUNX family transcription factor 1)
- SCUBE3 (signal peptide, CUB domain and EGF like domain containing 3)
- SGCE (sarcoglycan epsilon)
- SLC24A1 (solute carrier family 24 member 1)
- SNCA (synuclein alpha)
- SNX13 (sorting nexin 13)
- SPINK4 (serine peptidase inhibitor Kazal type 4)
- SULT1B1 (sulfotransferase family 1B member 1)
- TAF6L (TATA-box binding protein associated factor 6 like)
- TBC1D29P (TBC1 domain family member 29, pseudogene)
- TGM2 (transglutaminase 2)
- THBS1 (thrombospondin 1)
- TSPAN9 (tetraspanin 9)
- VASH2 (vasohibin 2)
- XRCC2 (X-ray repair cross complementing 2)
- ZMIZ2 (zinc finger MIZ-type containing 2)

Decreased expression (98):
AHDC1 AHNAK2 AKR1B1 ALOX12P2 ANKRD2 ARRB2 BAP1 C14orf93 C1QTNF3 CACNA1H CCZ1B CHST10 CIC CLGN DDX31 DDX54 DGKD DPY19L1P1 EHHADH EMSY EPHA2 ERCC5 EXD3 FAM169A FBRS
FGD1 FLJ22184 FOXRED2 GIT1 GPR87 H2AC14 H2BC11 HNRNPA3P1 HYI IMPACT IQSEC2 IRF9 ITPKC JHY KLF7 LONP2 LRP5L LTC4S MAB21L4 MAP9 MAST3 MICALL2 MRPL44 MUL1 MVP
MYBBP1A NES NXPH4 OAS3 ODAD2 OR12D2 OR7E47P PAIP2B PC PCBP4 PIGQ PLEKHF1 PLEKHO2 PLXNA3 POLR1G PREX2 RAMP1 RASAL1 RIN2 RNF43 RPAP1 RPH3AL SECTM1 SEMA4D SIDT1
SLC20A2 SLC8B1 SREK1IP1 STAB2 STRA6 SUN2 SYT17 TAOK1 TBX19 TGFB1I1 TMEM53 TNFSF9 TRPV1 TSPAN5 UPP1 USB1 VGF WDR91 ZBED1 ZIC3 ZNF134 ZNF137P ZNF532

Set: dinoprost-3308
